Set: BRD-K96254487
Species: Homo sapiens
Database: Harmonizome dataset LINCS L1000 CMAP Chemical Perturbation Consensus Signatures
Set type: small molecule perturbation
Association: gene-small molecule associations by differential expression of gene following small molecule perturbation
Measurement: gene expression by L1000 assay

Increased expression (175):
DPAGT1, REXO2, DOCK9, PKP4, CUL4A, PTPN12, TCERG1, CST1, CST2, CD244, NSMAF, IL2RB, DNAJC16, CDK2AP1, SNTB1, PLXDC1, OR52A1, FZD4, SCRN1, LDHB, ITGA4, ARID1A, GNPAT, CST4, PYCARD,
SLC35F2, ZNF74, S100A11, IRAK3, HMBS, SKIC3, DOCK2, ARAP1, PMPCA, SCARF1, EPHA2, ATIC, RPAP1, RNF44, SKAP1, JCAD, ADGRF5, INTS9, RASGRP1, MEN1, PTK2, FHL2, PPP4R1, PPM1F, SH3BP4,
VCAN, ROR1, AKR1B1, PTCD2, ATXN8OS, ZMYND8, AMT, GSAP, TRIO, CD33, MRPL3, LAMC1, SOS1, ZC3H4, ADGRL2, ABCB6, NLRP1, SUGP2, UPF3A, GMPR2, FANCL, PUM3, PCID2, SAP30L-AS1, IFNA10,
TGFB1I1, HTR1F, CER1, MYH10, TRAM2, CAPN2, FLOT1, TMCO6, RRP1B, FAM124B, FRY, MYO10, BBS1, ARHGEF12, REC8, ZNF22, SLC17A9, CREB3L1, RAB38, RREB1, EFEMP2, HIGD2A, CRIM1, SUPT20H, CCL4,
MYOF, CACNB4, SHFL, FLI1, FAM120A, RIC8A, CAPN1, ATF7IP, ANKS1A, IFNA4, TFDP1, TP53, EVC, CX3CR1, ATP10A, KCNJ1, KCND3, FCAR, LARP1, ARHGEF17, TAS2R4, TM9SF4, STX17, GIMAP6, PFKM,
ZNF93, TAS2R14, MMS19, RARS1, USP25, GFI1B, NNT, VWA8, COPZ1, SNX27, SYN3, MELK, CEP41, TRIM22, ZBTB44, TBC1D16, CCND2, WIPF1, RBCK1, STK25, AUTS2, YAP1, ELP1, BCS1L, EEF2KMT,
SZT2, DPH2, RGS5, CSTPP1, JRKL, WDR74, DYSF, ITPR3, RSF1, ZNF141, PXN, SOX12, WDR59, CYP26A1, MTMR2, STS, KANK2, ZKSCAN7, ATG10, RSU1, ASXL2, DESI1, FAM168A, RABGGTA, SLC39A2

Decreased expression (151):
CIRBP, NCAPG, STMN1, MAOB, LZTFL1, PTPRH, GLB1, BUD23, PODXL2, TRPM4, OAZ2, FZR1, SIVA1, EXOSC9, TAX1BP1, SNX2, SYK, B9D2, NOSIP, WDR62, PAPSS2, TUBA1A, IRAK4, ATXN7L3B, ZNF212,
ABHD10, KLHL36, ASIP, CX3CL1, KLHL7, IL6, NXPH4, LAPTM4A, SPC25, RPS9, PCSK1N, BEGAIN, CASP3, IGFLR1, PCK1, SEC61A1, CRIP2, FZD8, ACTL7A, AAGAB, MT1M, ARK2N, GNAI2, ICAM5, BRINP3,
ACADS, LMAN2, PSAP, ROPN1B, SERPINA3, ICOS, ATP6V0D1, RGS2, PCOLCE2, TMT1A, SYT5, TBCC, DPY19L1P1, BTD, CSF3, CRYBB1, PPP2R3C, EFNB1, WDR25, CHMP1A, VKORC1, MAPKAPK2, CHIC2, MT1G, TNNI3,
CXCL3, SLC7A2, GALR2, PPFIA3, BCL2L11, MAGEB2, SDHAF1, TBC1D15, NCAPH, NAALAD2, RNFT2, ERO1B, U2AF1, CCK, ECEL1, IBSP, SOX5, DLL3, DCXR, MICB, NEUROG3, MATN4, PPP1R2, ST3GAL4, C1QA,
ATP6V0B, FKBP14, H1-10, ZSCAN5A, SDF2, MT1F, EIF5A2, ATP6V0C, LRRFIP2, NDRG2, SFT2D2, CEBPG, BAIAP3, F3, TMUB2, ERP29, SLC26A3, OPRD1, AHI1, MTMR12, TAOK2, EIF1B, H2AC18, SDF2L1, NKX3-1,
GPATCH3, FIP1L1, PLA2G2A, TUBA3D, SNX11, PDCD1, NENF, IDI1, H2BC11, DERL2, CXCL13, NCAPH2, BIRC5, ZBTB7C, PHEX, SPCS3, IPO8, DEFA4, CENPO, SMARCD2, DNAJC8, ATP9A, SIGLEC7, TH, TWF2,
GPD1
